# CPC006 HT29 6H-BRD-A62809825-10.0

Organism: Homo sapiens
Source: Enrichr library LINCS L1000 Chem Pert
Set type: genes differentially expressed after treatment with a drug or compound
Resource: https://clue.io/

Up-regulated or higher (22):
- APMAP (adipocyte plasma membrane associated protein)
- ARHGEF15 (Rho guanine nucleotide exchange factor 15)
- ASB4 (ankyrin repeat and SOCS box containing 4)
- ATP11B (ATPase phospholipid transporting 11B (putative))
- C6orf47 (chromosome 6 open reading frame 47)
- CDC14B (cell division cycle 14B)
- CDH3 (cadherin 3)
- CDHR1 (cadherin related family member 1)
- CEP76 (centrosomal protein 76)
- CLPX (caseinolytic mitochondrial matrix peptidase chaperone subunit X)
- CPD (carboxypeptidase D)
- EDEM3 (ER degradation enhancing alpha-mannosidase like protein 3)
- ELAVL1 (ELAV like RNA binding protein 1)
- ENDOU (endonuclease, poly(U) specific)
- EZH1 (enhancer of zeste 1 polycomb repressive complex 2 subunit)
- FRMPD1 (FERM and PDZ domain containing 1)
- FRZB (frizzled related protein)
- HLA-DRA (major histocompatibility complex, class II, DR alpha)
- MAIP1 (matrix AAA peptidase interacting protein 1)
- NOS3 (nitric oxide synthase 3)
- NOTCH1 (notch receptor 1)
- PLCE1 (phospholipase C epsilon 1)

Down-regulated or lower (4):
- CHIC2 (cysteine rich hydrophobic domain 2)
- ITCH (itchy E3 ubiquitin protein ligase)
- KYAT3 (kynurenine aminotransferase 3)
- ZSCAN2 (zinc finger and SCAN domain containing 2)
